Comparing Omental Ovarian Samples GSE98281 1
Homo sapiens, Enrichr library RNAseq Automatic GEO Signatures Human

Study: GSE98281
Set type: genes differentially expressed between conditions of a GEO RNA-seq study

Up-regulated or higher (250):
IRF4, SCIMP, RDH5, ALDH1A3, KLHL18, CD5, UBASH3B, ZFP69B, PTPN7, PPP6R1, IGHG3, NEK10, RP11-804M7.1, ABCA7, IGFLR1, IGHM, IGLL5, MEI1, ZAP70, GXYLT2, MICALL2, IKZF3, PARP15, FRMD4A, PPARD,
LAX1, GALNT15, IGKV3D-15, TRPM2, NIBAN3, HOXA5, KMT2B, ILDR2, VDR, PDE3B, GP2, CA6, C1QTNF3, TLR10, FRMD8, KLHL6, ZC3H12D, CTD-2192J16.22, FCRL5, RRBP1, PRKCD, P2RY8, SLC14A1, C12orf43, SULT2A1,
TBC1D2, TESK1, CNPY3, FAH, IGKV3-11, CILP2, TGFB3, POU2AF1, IGKV4-1, MANF, MXRA5, GYG2, CHKB, ORAI2, SEPTIN1, NBEAL2, IGKV1-33, AMPH, RP11-460N11.2, SHOX, AP3D1, LAT2, SLC7A9, IL21R, SEMA3D,
IL16, PZP, PODNL1, LPAR5, IGHG1, FGD2, IGLC2, C1QTNF6, ABCG1, BOK, CEBPA, CD99P1, CCDC200, CNTN4, RP11-162P23.2, ADIPOQ, RP11-47I22.4, PDE4A, SHISAL2A, ADA2, NLRC5, RGPD6, PARVG, ASPN, ITGBL1,
MAPKAPK2, PLVAP, SLC1A6, IGHV4-61, FCRL3, CX3CR1, CD37, CHFR, RORB, TMEM119, TPSB2, FCRL2, IGKV2D-28, CCL22, FFAR4, PDE4DIP, CYTH1, KIF26B, CSMD2, IGHV1-69-2, ARPC4-TTLL3, ALPK2, GOLGA6L22, CYP3A43, DTNBP1,
CXCL14, CTHRC1, RP11-44D5.1, NLRC3, CTB-134H23.3, GLB1L3, BYSL, DNAJC15, NCKAP5L, PLAC8, TMEM158, RHOH, MAP7D1, AC255361.1, CD109, ZPR1, ZNF831, SLC43A2, DIO2, THY1, SFRP2, DNM1, ACAP1, ZNF215, LPAR4,
IGHA1, DENND2D, MCTP2, ANKRD44, DAND5, IL18R1, RUNX1, LCN15, IGLV3-25, ST6GALNAC2, BANK1, PHLDA3, SLC25A44, ADAM12, MZB1, TIPE1, HR, SPHK1, CASP10, FASN, ISM1, IGKV1-5, GIPR, ZC3H18, TRAF3IP3,
MFSD2A, PLIN4, RP13-104F24.1, ADARB1, LIPE, GRWD1, THEMIS, FUT1, TNFSF12-TNFSF13, CDR1, EMB, TSLIG1, MS4A2, MSANTD1, ATP10A, ZNF8, AC013264.1, ANKLE2, COMP, GREM1, MAN2A2, GNPTAB, BTNL9, IGHV3-48, TTC7A,
TNFRSF9, TMEM266, PALM2AKAP2, SLC19A3, IGHG2, CTD-2083E4.5, KCNIP2, PAMR1, MSRA, IGLC3, SLC7A6, RP13-104F24.3, IL18, GPR82, ACADS, RASSF4, CH17-472G23.2, SEPTIN9, RUNX2, IL2RG, MCOLN2, TF, KMT2D, GALNT16, TMEM86B,
EAF1, SVEP1, PYHIN1, SDF2L1, DUSP18, IGHV1-18, RP11-887P2.3, DOCK8-AS1, EGFL6, ITGA10, LCP1, TRAC, FURIN, SIGLEC8, IGLV2-14, ARHGEF2, COL8A1, MYO9B, SSH1, PLXDC2, IGHA2, SPN, ARAP2, DISP2, RP11-864I4.1

Down-regulated or lower (250):
ABCA10, ABCB6, ABCG2, ABLIM1, AC011330.5, ACAT2, ACSM3, ADAM23, ADH5, AMIGO1, AMIGO2, ANKRD19P, ANO5, AP1AR, APC, ARHGEF28, ARMCX1, ASPG, ASTN1, ASXL3, ATL2, ATRNL1, B3GALT2, B3GNT7, B4GAT1,
BAMBI, BBS7, BDH2, BDNF, BMP3, BMP8A, C1QTNF3-AMACR, CAB39L, CACNA1H, CACNB3, CADPS, CC2D2B, CCDC68, CDH3, CDHR1, CDKN2AIP, CDON, CFAP97, CHRNA7, CMYA5, CNTLN, CNTN1, CNTNAP2, COLEC11, COX7C,
CPED1, CPXM2, CRMP1, CTDSPL2, CTNNAL1, DENND10, DENND4C, DNM1P51, DPH6, DPP4, DPY19L4, DTWD1, EIF3L, ELK1, EMILIN3, EML5, ENOSF1, EPB41L5, ERC2, ESD, ESR2, FAHD2B, FDXR, FGFR4, FHL2,
FHOD3, FLRT3, FOXL2NB, FXYD6, FZD3, GALNT17, GATM, GPRASP1, GPRASP2, GREB1, GSDME, GSTM3, GTF2A2, GULP1, H4C5, HAUS1, HERC5, HES1, HLF, HPF1, HS6ST2, HSD11B1, HSD17B14, IER3IP1, IFT25,
IGIP, IGSF11, IL17RD, ING2, INSR, JMY, KIDINS220, KLHDC8A, KLHL23, LAMTOR3, LGR4, LMAN2L, LPP, LTBP1, MACROD2, MAGED4, MAGI3, MBLAC2, MCC, METTL24, MEX3B, MGA, MOCOS, MORF4L2, MRPL1,
MSI2, MSMO1, MXI1, MYCN, MYNN, NAALAD2, NAP1L3, NAP1L5, NLGN4X, NR2F2, NRXN2, NSG1, NUDT12, OAT, PAGR1, PAQR8, PAWR, PBX3, PCMTD1, PCSK6, PEG3, PGM5, PHACTR3, PHF6, PLCXD3,
PLD1, PLRG1, PNMA8B, POLDIP3, PPP2CB, PRDM11, PRDM5, PREPL, PRMT9, PROX1, PRRT2, PRTFDC1, PSD3, PWWP3B, RAB33B, RASL11B, RBFOX2, RMDN1, ROBO2, RP1-152L7.5, RP11-1070B7.1, RP4-706A16.3, RPP25, RPS3A, RPS7,
RPUSD2, RSL24D1, RSPH9, RUSC1, RWDD4, RYK, SCUBE1, SEMA6C, SGCD, SHROOM2, SIGLEC11, SLC23A2, SLC25A17, SLC4A3, SLF2, SMAD5, SNAPIN, SPCS2P4, SPDYE10, ST13, ST3GAL4, STAG3L4, STAR, STON1, STOX2,
STXBP5L, SV2A, SYNGR1, SYNPO2, TAFA2, TBX3, TCAF1, TCEAL1, TCEAL4, TCEAL9, TCF21, TEF, TET1, TGDS, THAP1, THOC1, TMA16, TMEM144, TMEM18, TMEM97, TOMM6, TRABD2A, TRAPPC2L, TRERF1, TRIM2,
TRO, TRUB1, TSPAN5, UBXN8, UFSP2, USP37, VLDLR, VMA22, WFS1, WIPF3, WNT5A, WWTR1, ZBED8, ZC2HC1A, ZC3H6, ZDHHC17, ZFTA, ZNF32, ZNF395, ZNF436, ZNF630, ZNF680, ZNG1A, ZSCAN31, ZSWIM5
